Butylparaben
Homo sapiens, Enrichr library LINCS L1000 Chem Pert Consensus Sigs

Set type: genes differentially expressed after treatment with a drug or compound
Resource: https://maayanlab.cloud/sigcom-lincs/#/Download

Up-regulated or higher (244):
ITPR1, VEGFA, NHERF1, CSTA, GJA1, NUCKS1, CRK, CCL5, KDM5D, GALNT12, BAD, CNTNAP2, FZD5, ANK2, ENPP2, FLT1, HHEX, ADM, PPP1R3C, LOX, MRPL19, PLPP3, APOBEC3B, CX3CR1, SAXO6,
HLA-DOB, PLEKHA5, XPOT, PAEP, SPRY2, TCF7, EIF5A, WEE1, CYP4B1, KIF20A, COL5A2, BDNF, TCTN2, BHMT, DNAJA1, FGA, STC2, CLIP3, TSPAN7, NID1, EDEM1, COXFA4L2, NR2F6, CXADR, MTCL1,
CDC7, IGF2BP3, IFRD1, HOMER3, ABCD3, PRSS12, IPO7, ZNF83, FGF2, HSPA6, DUSP1, TOX, DNAJA3, RUBCNL, HP, PLEKHF2, RUFY3, SLC35A2, RNF7, NVL, MID1, MARCKSL1, MMP1, STK39, PTGES3,
ASNS, SMCHD1, TMEM45A, GDF15, INPP5F, CHAC1, OAT, FABP5, PTEN, HPGD, G0S2, SCD5, ZNF423, TES, INHBE, CP, SRD5A1, CNN2, ARHGAP44, DIAPH2, HIRA, CDH3, MECOM, OLFM1, DUSP3,
MYBL1, CSRP2, ARFGEF1, CDC42, P3H2, SLC3A1, MDK, KRT19, PTK2B, LMO4, RPS4Y1, UGP2, SELENOW, FZD6, APOA2, NPTX2, APOBEC3G, MS4A3, PHC1, NR2F1, RNF38, LY75, PLAAT4, PLAC8, HAL,
KCNJ2, PSMD10, CDC42EP3, DFFB, PDE10A, CAV1, RNF167, GC, TMEM158, NRN1, GPR37, HSPA1A, IGFBP4, CXCL13, TMT1A, PLAAT3, ITGA4, LMO2, NANOG, TTN, YEATS2, LYST, CA12, SLC38A1, OPHN1,
ZNF274, PLIN2, MPHOSPH8, ADGRL4, SYK, LAMA4, FZD10, GNS, PLS3, TBC1D9, ZNF652, RNF128, SLC2A3, EIF1B, MXI1, CADM1, FYB1, FTH1, ZFPM2, ASS1, LDB2, PCSK6, PKIA, HILPDA, ACTC1,
ADH1B, GPRC5A, PLK2, TBL1X, ALOX5, CNIH4, CCNA1, ALDH3A1, AKAP12, FMO3, PRPS2, FGG, HK2, CHEK2, CRABP2, RBPJ, NREP, DYNLRB1, GPC3, EGLN3, FZD2, CA2, CLEC7A, BEX1, CAV2,
PTX3, CRABP1, IDO1, TLE1, SPINK1, FBXL5, PIGA, CYB5R2, UBQLN2, HNRNPH1, TRIB2, TMEM165, ALB, PAK1, PTK2, TGM2, PRDX2, AZIN1, COTL1, PRKCB, BFAR, NETO2, LIN28A, LGALS2, STAR,
ERAP2, GSTA1, PDIA3, DDIT3, RGS4, CITED2, CXCL9, VASH2, PRKAR2B, AK4, DENND1B, PRAME, MEIS2, SHMT2, APOB, TOMM20, ENO2, COL6A1, IGFBP5

Down-regulated or lower (249):
GNAS, ELL2, SCRG1, CCR7, ZC3H12A, DEPP1, FUCA1, MAGED1, POMZP3, IDI1, PLAU, LGALS1, SLC43A3, VSIG4, IL13RA2, SPEN, SCAMP2, KRT14, S100A9, C1QTNF3, GOLPH3, PON2, CD163, KCNN4, FADS2,
WWP2, LAMC2, IFITM1, PDZK1IP1, PPP3CA, MGLL, TCN1, S100A8, MT1M, SPOCK2, MTUS1, NEFH, TXNIP, HS3ST2, KRT5, CAST, E2F2, KRT6B, CASP10, FAM107A, TM4SF1, GLS, PXDC1, LDLR, CD59,
ASCL1, NPY1R, PARP12, ANGPT1, C1QB, SQLE, AQP1, GPSM2, ATG9A, CEACAM5, PDGFD, SELE, DKK1, MAP7, REEP1, TSPAN14, AHNAK2, CRISP3, ISG15, DNAJC12, TXNDC9, ST3GAL5, KDSR, AMIGO2, ZFP36L2,
CCN2, VIM, COG5, MSMO1, F3, CDKN1A, PKP1, IFI6, BTG2, COMP, VNN1, XPO7, SC5D, LAT2, LSS, SOX9, PLAT, HSD17B7, PDGFRL, KLK11, HDGF, MINK1, ADAMTS1, CDC25B, SIK1,
S100A7, CLDN3, GAS1, KLK5, OLFM4, IMPDH2, GADD45B, RPS6KA1, DHCR24, ZIC1, NFKBIA, TNIP1, VGLL4, HMGCS1, FAXDC2, ARHGEF10, MBNL2, LMCD1, TDO2, DSG3, ETS2, LTF, AIFM1, MYO5C, KRT81,
TPST1, PIK3R1, ACP5, RNASE1, JAM2, CDC20, SORL1, EGR3, MT1H, TPD52L1, CDYL, SCD, KDELR3, ESR1, PUF60, LPIN1, IRAK1, CLCA1, RIN2, VPREB1, HSP90AA1, NPY, LAPTM5, MBD2, TEX261,
MT1X, DLX2, SYNGR3, LGALS3BP, LMO3, COL11A1, STXBP2, ERG28, PCSK1, HLA-B, ANXA3, SASH3, SLC44A4, S100A11, MFNG, TMBIM1, SLC12A2, MPP1, PIP5K1B, ECM1, JUNB, ABAT, APOD, PALLD, GNA11,
MT1F, THBS1, S100A14, MERTK, CYP27B1, GSN, MAMLD1, PIM1, PON3, ZNF185, FDPS, ABCB1, WDTC1, SLC9A6, SST, ABLIM1, RRBP1, ITGB4, IFRD2, INHBA, CDCA4, OLFML2B, PXDN, CD79A, CD79B,
ATP10B, MFAP5, F13A1, RPIA, CLTB, GPER1, ITGAV, MT1HL1, SREBF2, FOLR2, CRIP1, SFRP4, BUD23, TIPARP, TSC22D3, CHGB, MGP, IFI30, MISP, SLC7A5, EFNA1, CAVIN2, TGFBR3, RELB, NR4A1,
CSGALNACT1, FDFT1, NBPF10, WDR7, LCN2, CCN1, IFI27, TGFBR2, SLC27A2, DHCR7, AREG, LRRN3, PCP4, MSN, ELK3, HOXC6, CNOT4, ADGRG6, FPGS, MT1G, SRC, CTTN, HOXB2, CLDN5
